Set: Encorafenib_SNU-423
Species: Homo sapiens
Database: Harmonizome dataset Tahoe Therapeutics Tahoe 100M Perturbation Atlas
Description: Encorafenib perturbation in SNU-423 cell line (Tahoe Therapeutics)
Set type: drug perturbation
Association: gene-drug perturbation associations by differential expression of gene following drug perturbation
Measurement: gene expression by RNA-seq

Increased expression (100):
- EEF2 (eukaryotic translation elongation factor 2)
- DCBLD2 (discoidin, CUB and LCCL domain containing 2)
- HDAC9 (histone deacetylase 9)
- CD44 (CD44 molecule (IN blood group))
- BICC1 (BicC family RNA binding protein 1)
- RIGI (RNA sensor RIG-I)
- HUWE1 (HECT, UBA and WWE domain containing E3 ubiquitin protein ligase 1)
- SFTPA2 (surfactant protein A2)
- RNF213 (ring finger protein 213)
- FLNA (filamin A)
- RPS12 (ribosomal protein S12)
- IFIT2 (interferon induced protein with tetratricopeptide repeats 2)
- HLA-B (major histocompatibility complex, class I, B)
- PARP14 (poly(ADP-ribose) polymerase family member 14)
- KYNU (kynureninase)
- NFE2L1 (NFE2 like bZIP transcription factor 1)
- HIVEP2 (HIVEP zinc finger 2)
- ITGA3 (integrin subunit alpha 3)
- EIF2AK2 (eukaryotic translation initiation factor 2 alpha kinase 2)
- SP100 (SP100 nuclear body protein)
- LAMC1 (laminin subunit gamma 1)
- SERPINE1 (serpin family E member 1)
- EXT1 (exostosin glycosyltransferase 1)
- SAMD9 (sterile alpha motif domain containing 9)
- MT2A (metallothionein 2A)
- HLA-E (major histocompatibility complex, class I, E)
- PALM2AKAP2 (PALM2 and AKAP2 fusion)
- ITGA2 (integrin subunit alpha 2)
- C3 (complement C3)
- RACK1 (receptor for activated C kinase 1)
- EIF1 (eukaryotic translation initiation factor 1)
- NRP1 (neuropilin 1)
- RPL37A (ribosomal protein L37a)
- OSBPL8 (oxysterol binding protein like 8)
- IFIT3 (interferon induced protein with tetratricopeptide repeats 3)
- ITPR3 (inositol 1,4,5-trisphosphate receptor type 3)
- MBNL1 (muscleblind like splicing regulator 1)
- FTH1 (ferritin heavy chain 1)
- KLF6 (KLF transcription factor 6)
- WWTR1 (WW domain containing transcription regulator 1)
- EIF2S2 (eukaryotic translation initiation factor 2 subunit beta)
- PMP22 (peripheral myelin protein 22)
- RPS3 (ribosomal protein S3)
- TLE4 (TLE family member 4, transcriptional corepressor)
- RFX3 (regulatory factor X3)
- MAGI2 (membrane associated guanylate kinase, WW and PDZ domain containing 2)
- STC2 (stanniocalcin 2)
- AHR (aryl hydrocarbon receptor)
- CALR (calreticulin)
- GPR176 (G protein-coupled receptor 176)
- VCL (vinculin)
- EIF2S3 (eukaryotic translation initiation factor 2 subunit gamma)
- BIRC3 (baculoviral IAP repeat containing 3)
- GRN (granulin precursor)
- TUT7 (terminal uridylyl transferase 7)
- PABPC1 (poly(A) binding protein cytoplasmic 1)
- PCDH7 (protocadherin 7)
- ARHGEF2 (Rho/Rac guanine nucleotide exchange factor 2)
- CEP112 (centrosomal protein 112)
- ICAM1 (intercellular adhesion molecule 1)
- ZC3H12B (zinc finger CCCH-type containing 12B)
- DOCK1 (dedicator of cytokinesis 1)
- IFIH1 (interferon induced with helicase C domain 1)
- OAS2 (2'-5'-oligoadenylate synthetase 2)
- CPEB4 (cytoplasmic polyadenylation element binding protein 4)
- HPCAL1 (hippocalcin like 1)
- CAMK1D (calcium/calmodulin dependent protein kinase ID)
- NFAT5 (nuclear factor of activated T cells 5)
- ZC3HAV1 (zinc finger CCCH-type containing, antiviral 1)
- WWOX (WW domain containing oxidoreductase)
- PGK1 (phosphoglycerate kinase 1)
- CXCL8 (C-X-C motif chemokine ligand 8)
- ANKRD28 (ankyrin repeat domain 28)
- IMMP2L (inner mitochondrial membrane peptidase subunit 2)
- UBAP2L (ubiquitin associated protein 2 like)
- RPS2 (ribosomal protein S2)
- PHACTR4 (phosphatase and actin regulator 4)
- NAP1L1 (nucleosome assembly protein 1 like 1)
- BPTF (bromodomain PHD finger transcription factor)
- GADD45B (growth arrest and DNA damage inducible beta)
- ACTG1 (actin gamma 1)
- PTH2R (parathyroid hormone 2 receptor)
- SMYD3 (SET and MYND domain containing 3)
- THBS2 (thrombospondin 2)
- NABP1 (nucleic acid binding protein 1)
- ANKRD1 (ankyrin repeat domain 1)
- NEDD4L (NEDD4 like E3 ubiquitin protein ligase)
- AP1S2 (adaptor related protein complex 1 subunit sigma 2)
- CD164 (CD164 molecule)
- IFI6 (interferon alpha inducible protein 6)
- ZNF608 (zinc finger protein 608)
- OGT (O-linked N-acetylglucosamine (GlcNAc) transferase)
- NR3C1 (nuclear receptor subfamily 3 group C member 1)
- STAT1 (signal transducer and activator of transcription 1)
- PCLO (piccolo presynaptic cytomatrix protein)
- OAS3 (2'-5'-oligoadenylate synthetase 3)
- EPSTI1 (epithelial stromal interaction 1)
- NUB1 (negative regulator of ubiquitin like proteins 1)
- DDX60L (DExD/H-box 60 like)
- SQSTM1 (sequestosome 1)

Decreased expression (100):
- GAPDH (glyceraldehyde-3-phosphate dehydrogenase)
- SOD2 (superoxide dismutase 2)
- FRMD4A (FERM domain containing 4A)
- TRIO (trio Rho guanine nucleotide exchange factor)
- FN1 (fibronectin 1)
- AKAP12 (A-kinase anchoring protein 12)
- PDE10A (phosphodiesterase 10A)
- RPS6 (ribosomal protein S6)
- CADM1 (cell adhesion molecule 1)
- IER3 (immediate early response 3)
- VIM (vimentin)
- HSP90B1 (heat shock protein 90 beta family member 1)
- IQCJ-SCHIP1 (IQCJ-SCHIP1 readthrough)
- ELL2 (elongation factor for RNA polymerase II 2)
- FNDC3B (fibronectin type III domain containing 3B)
- ZMYND8 (zinc finger MYND-type containing 8)
- IGFBP3 (insulin like growth factor binding protein 3)
- RAI14 (retinoic acid induced 14)
- SFRP1 (secreted frizzled related protein 1)
- PTMA (prothymosin alpha)
- HSPA5 (heat shock protein family A (Hsp70) member 5)
- GOLGA4 (golgin A4)
- MARCKS (myristoylated alanine rich protein kinase C substrate)
- MMP12 (matrix metallopeptidase 12)
- VEGFA (vascular endothelial growth factor A)
- ZNF292 (zinc finger protein 292)
- MYOF (myoferlin)
- UBC (ubiquitin C)
- MYH9 (myosin heavy chain 9)
- TANC2 (tetratricopeptide repeat, ankyrin repeat and coiled-coil containing 2)
- DLG1 (discs large MAGUK scaffold protein 1)
- TMSB10 (thymosin beta 10)
- CANX (calnexin)
- AHNAK (AHNAK nucleoprotein)
- NAV1 (neuron navigator 1)
- HSP90AB1 (heat shock protein 90 alpha family class B member 1)
- P4HA1 (prolyl 4-hydroxylase subunit alpha 1)
- SDK1 (sidekick cell adhesion molecule 1)
- AGAP1 (ArfGAP with GTPase domain, ankyrin repeat and PH domain 1)
- MSN (moesin)
- PLIN2 (perilipin 2)
- FRMPD4 (FERM and PDZ domain containing 4)
- ZFP36L1 (ZFP36 like 1 zinc finger CCCH-type)
- COL1A2 (collagen type I alpha 2 chain)
- SBF2 (SET binding factor 2)
- TPM1 (tropomyosin 1)
- ITGB1 (integrin subunit beta 1)
- GRIN2A (glutamate ionotropic receptor NMDA type subunit 2A)
- ENO1 (enolase 1)
- ADM (adrenomedullin)
- SETD5 (SET domain containing 5)
- TNS3 (tensin 3)
- S100A9 (S100 calcium binding protein A9)
- P4HB (prolyl 4-hydroxylase subunit beta)
- RPS24 (ribosomal protein S24)
- PKM (pyruvate kinase M1/2)
- RPLP2 (ribosomal protein lateral stalk subunit P2)
- TENT5A (terminal nucleotidyltransferase 5A)
- P4HA2 (prolyl 4-hydroxylase subunit alpha 2)
- ADAM12 (ADAM metallopeptidase domain 12)
- TMSB4X (thymosin beta 4 X-linked)
- KCNMA1 (potassium calcium-activated channel subfamily M alpha 1)
- DIAPH2 (diaphanous related formin 2)
- SNX9 (sorting nexin 9)
- TPM4 (tropomyosin 4)
- NAV2 (neuron navigator 2)
- UBE2E2 (ubiquitin conjugating enzyme E2 E2)
- MORF4L2 (mortality factor 4 like 2)
- PNRC1 (proline rich nuclear receptor coactivator 1)
- COL1A1 (collagen type I alpha 1 chain)
- LOC112694756 (uncharaterized LOC112694756)
- ERRFI1 (ERBB receptor feedback inhibitor 1)
- QKI (QKI, KH domain containing RNA binding)
- PLOD2 (procollagen-lysine,2-oxoglutarate 5-dioxygenase 2)
- ARFGEF3 (ARFGEF family member 3)
- GBE1 (1,4-alpha-glucan branching enzyme 1)
- RPS21 (ribosomal protein S21)
- LCORL (ligand dependent nuclear receptor corepressor like)
- RBPJ (recombination signal binding protein for immunoglobulin kappa J region)
- EGFR (epidermal growth factor receptor)
- PTBP3 (polypyrimidine tract binding protein 3)
- NGLY1 (N-glycanase 1)
- UGCG (UDP-glucose ceramide glucosyltransferase)
- RPL19 (ribosomal protein L19)
- INSIG1 (insulin induced gene 1)
- TNIP1 (TNFAIP3 interacting protein 1)
- PFKP (phosphofructokinase, platelet)
- HELZ (helicase with zinc finger)
- PRR16 (proline rich 16)
- ASTN2 (astrotactin 2)
- SLC35F3 (solute carrier family 35 member F3)
- ZCCHC7 (zinc finger CCHC-type containing 7)
- PCBP3 (poly(rC) binding protein 3)
- FLOT1 (flotillin 1)
- HILPDA (hypoxia inducible lipid droplet associated)
- RRBP1 (ribosome binding protein 1)
- NUCKS1 (nuclear casein kinase and cyclin dependent kinase substrate 1)
- BTG1 (BTG anti-proliferation factor 1)
- CDH13 (cadherin 13)
- UBA6 (ubiquitin like modifier activating enzyme 6)
